Organism: Mus musculus (genes given as human orthologs)
Source: ChEA3 benchmark signatures
Content: genes that go up after a single transcription factor is knocked out, knocked down or overexpressed (GEO study)

Genes (260):
SLC25A30, CXCL13, TIFA, MAP3K8, MX2, HSPB1, RSAD2, BTG2, GATA6, ARID5A, NFYB, DOK2, IRF1, MYC, ZFP36L1, ATF3, RRAGD, DDX19B, FAS, IER5, BHLHE40, B3GALT1, TNIP2, SLA, GADD45A,
PTPN2, ICAM1, STEAP4, WEE2, LEAP2, CYB5R2, SLC43A1, IFIT3, FGL1, CMKLR2, CCNL1, TIRAP, LGALS1, TGM1, HSPB8, PCP4L1, KLF6, PRG4, SHROOM1, INMT, SLC30A10, PLSCR1, RASSF1, TNFRSF1A, MID1,
IER3, PLCXD2, COX7A1, ORM2, RAB20, PFKFB3, HMOX1, ESRRG, INF2, IRF2BP2, FABP5, GPR146, THEMIS, SNORD33, RIPK1, KIR3DL1, FBF1, SPP1, SAA4, IGFBP1, FAM110C, CCL3, LRRC8A, ZFP36, NXPE2,
SOCS2, SLC25A25, ONECUT1, STAT3, NIBAN1, S100A6, ZCWPW1, SHQ1, IL13RA1, SNORD95, ORM1, PIM1, SOX9, CREB3L2, SLC41A1, NFKBIZ, FAM204A, SERPINA10, FGG, PRKAB1, ZC3H12A, NRP1, PPARG, CLCN7, SLC30A5,
LPAR6, SNORD1B, LRG1, RND3, CSRNP1, SLC39A14, DNAI7, SLC13A5, HSP90AA1, EID3, STAT2, SH3BP2, PIM3, BAG3, APCS, PDZRN3, DPT, SNORA7A, SNORD87, GPR21, DONSON, SNORD118, GAN, ISG20, TAF5,
BACH1, OSGIN1, RIBC1, LXN, CXCL1, JUNB, FOXS1, CEBPB, SNORD42B, GCNT2, MYD88, SLC17A2, SAA3P, IRF9, ITIH4, TACC2, IP6K2, SNORD14E, SERPINA12, TPPP, PLK3, RTP4, PHLDA1, DEFB104A, CLDN2,
HAMP, ID2, SLC41A2, SNX10, PCM1, NFIL3, E2F8, LCN2, SLC45A3, RTL3, STAT1, SERPINA7, CASP8, MMP7, CMPK2, SLC38A2, ZRANB3, MIR380, AHR, SLC17A8, KLF13, SNORA21, ARID5B, SCN4A, TEKT5,
FGA, CCP110, LRIG1, FOXQ1, ERLIN1, CLP1, CYB561, CLDN14, ACOT2, PTP4A1, NHERF1, SNORA31, CTSC, IKZF5, MT2A, SNORD14D, SH3YL1, CISH, SULT1C2, PLTP, CHAC1, SOCS3, IRS2, IRGM, TIPARP,
SLC37A1, HES1, LITAF, JUN, SNORA62, RNF31, SAA2, S100A8, EFNA1, IL17RA, UNC13B, GADD45G, IFNK, PAQR9, UGCG, IGFBP6, NRP2, IL1R1, WSB1, UBE2L6, BCL6, NTF3, EGR1, PLSCR2, MIR485,
YPEL2, ATG14, ZC3H13, SNORD15A, XBP1, DDIT3, GAS6, B4GALT1, MYH9, SPA17, WDR45B, SNORD104, PDK4, GATM, HYAL1, ARHGEF26, PNP, SNORA3A, CPEB4, CASP12, MT1A, STAP2, BCL3, ID3, SERPINB8,
PEX26, CD36, RPP38, CPNE8, MUSTN1, AR, AQP8, TLE3, MCC, KLHDC7A

Experiment: STAT3 ACTVATION MOUSE GSE21060 CREEDSID GENE 3063 UP
